# TDP43 Motor Neuron Knockdown GSE77702

Organism: Homo sapiens
Source: Enrichr library RNA-Seq Disease Gene and Drug Signatures from GEO
Set type: genes differentially expressed between conditions of a GEO RNA-seq study
Resource: http://www.ncbi.nlm.nih.gov/geo/

Up-regulated or higher (497):
SNRPN, RAB3GAP2, ACVR2B, RB1CC1, ATM, GOLGB1, RPL13A, DPYSL2, PSAP, USP32, BOD1L1, GPBP1, ABCA1, EDIL3, TAOK1, THRAP3, SACS, ZBTB20, PPP1R9A, KIFAP3, MEIS2, RPL10A, N4BP2L2, ZNF124, FOXP1,
DICER1, SHC3, CCT6A, SLC4A7, CTNNB1, VCP, RPS18, SEC23A, UBC, RANBP2, SCN9A, KIDINS220, FSD1L, ZNF770, MYL6, SYNE1, VPS13C, ZNF148, FAM241A, C14orf132, PLLP, ICE1, SOX11, MIB1, PAFAH1B2,
ARHGAP12, TRIM2, HMGCR, VPS8, ODF2L, VMA21, EXOC1, TPR, MICA, MLLT3, SRSF1, EPRS1, RARS1, XKR4, CSRNP3, RPS3A, UBB, CLCN3, DYNC1I2, INPP5F, VEZT, ZC3H11A, ARMCX3, BPTF, USP34,
MYH9, ANKRD36C, PICALM, H4C5, SPAG9, LARS1, DOCK7, NPM1, NAP1L1, SET, ADGRL2, HSP90B1, TMEM45A, CYLD, RBM39, RPL6, PDE4DIP, ZDHHC2, AGTPBP1, NSD2, ATRNL1, KLHL9, GOLGA3, CNOT7, TSHZ2,
CDC5L, ELAVL2, TERF2IP, CLASP2, WDR47, ZNF451, ANKRD12, CEP97, G3BP2, LIFR, FNBP1L, ATP2B1, SMARCA5, KPNA5, PSMD1, NBAS, BCLAF1, LPGAT1, USP47, LRRN3, CSNK1A1, MACF1, HIPK3, CDH2, PSMD4,
GPRASP2, NOPCHAP1, ERCC6L2, ZNF91, WDR74, LRRC49, LBH, SERBP1, TOP2B, HAPSTR1, XRCC5, BAZ2B, CTNNA2, TNRC6B, THSD7A, IGF2R, MORF4L1, SLIT3, RLIM, RPL7, SHOC2, TBC1D8B, JMJD1C, XPR1, ZNF518A,
SBNO1, ARHGAP21, DDB1, TTN, DDX6, CYP51A1, ADGRV1, CACNA1E, GDI2, OPA1, DNAJC10, CHL1, MYCBP2, FAM171B, PTCH2, ORC4, TPT1, LONP2, PPIP5K2, CEP350, SLC8A1, CCNG1, CCDC88A, IPO5, EZR,
PDP1, FNDC3A, CNR1, AP000769, PARP1, TULP4, SLC1A2, IARS1, CHD2, CAPZA1, FOCAD, APC, XRN2, ASTN2, INTU, UHMK1, COPB1, GOLGA4, CSMD3, SPECC1, RIMKLB, LUC7L3, PNISR, CAMSAP2, NEDD4,
GDAP1, PKIA, SPECC1L, SPTAN1, CSE1L, MORC4, AC011043, ALMS1, FAT1, GRIA2, DMXL2, DDX17, RPL3, BDP1, TBL1XR1, RABEP1, HSPA8, ZFR, HYOU1, HDLBP, RPL9P8, CDC50A, RPS19, NARS1, NRIP1,
WNK3, BAZ1B, TIA1, MDN1, ACSL3, ATP5F1A, MEIS1, BRWD1, COPB2, SF3B1, DCP2, ADGRL3, RAD21, RPL5, SKIL, KDM5B, MSANTD4, SV2C, ATXN3, TET2, NBEA, ITGAV, MCL1, RPN1, PTGR3,
NDUFS1, TP53BP1, TASOR, PCDH9, USP33, CAPRIN1, KIAA1328, ATF2, HECTD1, USP9Y, HERC1, RP11-382A20, UBE3A, EIF4B, UBR5, NSD1, MTREX, MYO9A, ALCAM, ARRDC3, DHX9, EEF2, MGAT4A, EEF1A1, RPAP2,
NRSN1, SOD2, GOLM1, GTF2I, RGPD6, SMCHD1, SPIN1, SRP9, GMFB, AKAP9, SMAD2, SENP6, ZYG11B, ASCC3, ANK2, NRXN1, SCN2A, STMN1, CBX5, TFRC, PGAP1, RPS27A, ARHGEF12, ZNF638, HNRNPC,
CPSF6, MYO1B, NRP1, PRKACB, ITGB1, PLCG2, PPP1CB, JAKMIP2, DDX3Y, CAND1, ATP13A3, ATP6V1A, KDM1A, PHIP, SCN3A, SMC3, ZNF33B, FXR1, TMSB10, DYNC1H1, EIF4A2, SLIT2, PJA2, FUT9, MDM2,
MRPL42, EIF4A1, SRSF6, RC3H2, FAT3, PIK3R1, NTRK3, IL6ST, CHD4, PLEKHA8, RPL4, MTCL3, SON, ZMYM2, RBBP4, BIRC6, CNST, PCDH17, IRGQ, ZNF644, REV3L, MKRN1, BLOC1S6, H3-3B, AKAP12,
BLTP1, SCG2, RAPGEF2, USP24, PRKDC, CEP170, BCAT1, CDS2, ARFGEF1, EIF3A, ZNF462, TTC3, NLGN4Y, MATR3, ANKRD36, RPS8, TGFBR1, CDC42, NUMA1, ZNF121, MYH10, KALRN, DST, SLC44A5, RPS20,
HLTF, SETX, PANK3, KIF5B, AKAP6, MAPK10, CDV3, KTN1, RPS3, SLC39A10, CCDC14, PTEN, HSPA13, PHF14, AHNAK, EIF3L, NUCKS1, NUDT21, SPTBN2, ZNF24, STMN4, MIPOL1, ACTR3, FDFT1, CALM2,
ATRX, RPS23, USP15, HMGN1, AC010970, ZBTB38, VPS35, DOP1A, RIF1, CDH6, LRPPRC, ZNF292, EPHA7, TRIP12, ARHGAP5, CHD9, DUSP4, CD46, RPS6, HLA-DQA1, MSH2, STOX2, FEM1B, ZNF286A, KIF1B,
NUFIP2, TRIM37, POLR2B, MGA, IVNS1ABP, CLTC, RCAN2, SPTBN1, TRIO, NUP93, PPP1R12A, PDE4B, PCM1, ZNF518B, NRCAM, VCAN, ZNF354B, VIM, FRK, SACK1A, NCKAP1, OGA, BTBD10, EEF1G, RANBP6,
DHX15, LRP1B, RUFY3, LCOR, PHF3, KIF21A, USP22, CHD8, CANX, KLHL24, PPEF2, RO60, FAM13B, NGRN, HNRNPU, MAP2, PBRM1, XPO1, DZIP3, ANXA2, KLHL7, SYNE2, SRSF3, SUPT16H, CHD1,
ZNF608, HNRNPH1, FSIP2, UNC5C, SARS1, RGS4, KRT18, H1-4, SERINC1, TXNIP, FAM169A, RAPGEF6, HSPA4, PRKAR1A, SLC30A9, KIF5C, ZNF562, BACH1, CAMSAP1, PCSK5, UCHL1, TNPO1

Down-regulated or lower (494):
PKM, HNRNPA2B1, ACHE, HOXA4, MTRNR2L6, DUSP8, MIF, RPRM, TUBB2B, CPLX2, ZYX, ACTG1, GNB2, SV2A, SOX12, CDK16, RPS6KA2, GRAMD1A, ATXN10, MAP6, NCOR2, HNRNPA3, NCOA6, INA, EIF4G1,
PTMS, PEA15, SYT3, DCAF7, SMARCA4, PTPRD, TP53INP2, MT-ND3, GSK3B, TUBB3, CD276, SCN3B, DCX, CAPZB, FAIM2, DISP2, RAB5B, UBE2R2, TTYH3, KIF21B, MAP7D1, SETD5, ANKS1A, EIF4G2, COTL1,
COL1A1, TMSB4X, NDST1, MT-ND6, MT-ATP6, CELF3, NAV1, PTPRF, RPL8, CAPNS1, HNRNPK, RAB14, SDC3, CACNG4, RAPGEF1, MAP4, MYC, PLXNA1, NLGN2, CKB, WDR82, HSPA5, DAAM1, DYNLL2, TPGS2,
PLPPR3, SYP, CNIH2, MLLT11, POGZ, RERE, SCAMP5, ATP6V0A1, FLOT1, SREBF2, SMS, SLC25A23, DCLK1, ATP6AP2, EIF3C, PRRC2B, GSE1, CACNB1, AZIN1, HNRNPA0, DNM1, POM121C, MPPED2, SYN1, EIF4EBP2,
SPARC, BASP1, SLC7A1, TBX2, CRABP1, SBK1, HS6ST2, FTH1, HMGA1, PSME3, AGPAT1, KIF5A, EPB41L1, SLC25A6, SPOCK1, NOVA1, ZFHX3, RUSC1, OCRL, RTL8C, ILF3, LDOC1, POLR2A, NOVA2, SARM1,
ARF4, ST8SIA2, ALDOA, FASN, RAB6A, NRXN2, TCEAL4, KMT2D, HMGCS1, KLF7, GRB2, MAP1A, RPL29, ELAVL1, PRR36, TMOD2, ACVR1B, BAG6, RTN1, BAZ2A, BSG, ABCA3, PIP5K1C, CTDNEP1, SF1,
CMIP, CDK5R2, TGOLN2, CFL1, HOXB5, ARL4C, HOXB3, SEMA6A, IGLON5, FUS, GNAQ, RPS4X, MAST1, HNRNPD, LARP1, WASF1, ELAVL3, APP, PHOX2B, RBFOX1, KDM6B, PAK2, SRRM4, ONECUT3, ONECUT2,
CRMP1, NSG1, WBP2, ARHGDIA, HOXA5, JPH4, SST, H1-0, GABBR1, SPOCK2, NDFIP1, TRIM67, RPS2, DDX3X, MAZ, ELAVL4, GNG2, ENO1, DDAH1, SH3BGRL3, RAC1, RPLP2, ASAP1, PARP6, RAI1,
JAK1, EIF1B, ATXN2L, CIC, USB1, EIF1, RBP1, RPL15, COX5A, L1CAM, UNC13A, MT-CYB, STRAP, EPN1, PTMA, DPYSL3, PLD3, CALM3, SLC4A8, MT-ND5, HNRNPH3, RPS15, PACS1, YWHAQ, RPLP1,
MT-ND4, SYT4, ADGRL1, DYNLL1, NRSN2, HNRNPUL2, TUBB2A, HSP90AA1, MT-ND4L, FN1, GPI, RAB11B, SCD, GAP43, CCNI, NSMF, SEC63, DYNLRB1, SEMA3C, YWHAG, CNTFR, TUBA1B, BSN, ATP6V0C, SHISA5,
PRKX, SEZ6L2, MTND4P12, REEP1, HOXC4, FAM131B, MLF2, ENO2, WNK2, GRINA, EIF5A, HIPK2, FGF13, MT-CO2, NFASC, YWHAZ, LENG8, GABRA3, VAT1L, MT-ND1, PSMB2, ACTB, RAB3A, NNAT, TET3,
TPI1, GNAO1, ACTR2, TUBB4B, PGK1, PIANP, PCDHGC3, ATP1A3, FKBP1A, ATP6V1F, PRRC2C, ARF3, BACH2, GNG4, ARID1A, EVL, NACAD, RNF157, PEG10, UBQLN2, RPL28, NT5DC2, RAB6B, MTRNR2L4, CYB5R3,
MTRNR2L1, SHANK1, VAMP2, FRMPD3, WNK1, NEFM, APLP1, COL6A1, TUBA1A, MED24, PTPRN, SNAP91, ATP5F1B, NMNAT2, TAGLN2, USP11, PGAM1, ATAT1, CAMK2N1, AGAP1, PIK3R2, SLC18A3, SLC5A7, CLIC4, AP2B1,
CLIP3, TAB3, PFN1, SEZ6L, KLHL13, GLRA2, NEDD4L, NCALD, OLFM2, STMN2, ISLR2, MAP1B, RAB3C, CSDE1, PCBP4, APC2, DCC, BTF3L4, UBE2QL1, KIF1A, SESTD1, GPR173, FSCN1, MAPRE2, RIPOR1,
NKX6-1, ARHGAP33, MAPT, AUTS2, UBAP2L, IGFBP5, PKD1, WIZ, CYFIP2, ANKRD52, PCBP1, BEX3, NOL4L, LRRC4B, NREP, TSPAN7, GAPDH, TSPYL4, ACOT7, TMEM59L, MT-CO3, MIDN, TIMP2, BACE1, EEF1A2,
HECTD4, KHDRBS1, MAGED1, GPM6B, KCNQ2, TARDBP, NEFL, IDS, MAPK8IP2, TPM4, PRKCE, NKAIN1, CELSR2, STXBP1, JPT1, VGF, OAZ2, APBA1, LINGO1, HSBP1, PRRT2, ARHGAP36, SRGAP3, POM121, TNPO2,
SRCAP, GSK3A, SRRM2, RTN3, GDI1, SELENOW, MOAP1, FAM168A, FXYD6, MARCKSL1, ACTR1A, CADM1, NUCLEOLIN, MTRNR2L8, FHL1, GNAS, SMG7, EIF1AX, CACNG7, PLBD2, MTCL2, SSBP3, FAM219A, ARL10, CLSTN3,
CCDC184, UBE2V1, TMEM132A, YWHAE, ZMIZ1, AP1S2, DPYSL4, CASK, MTATP6P1, TRIB2, CSNK1D, CSNK1E, B4GALT5, PCBP2, GNB1, MT-ND2, FTL, KIF3C, PIK3R3, PRRC2A, TLCD3B, TUBB, UBA1, SLC25A5, SNCG,
RAB7A, GABARAP, PRKACA, HGSNAT, MTRNR2L12, B4GALNT1, ATN1, ATP2A2, ALDOC, ARF1, SLC2A3, MEX3A, PRAF2, PLPPR2, PNMA1, PRPF8, RNF187, CADM3, LDHA, MSN, RNF44, PPP2R1A, NECAP1, HSP90AB1, CS,
YBX1, CTIF, MED14, PPDPF, MTND2P28, PPP1R11, TP53I11, TRIM44, VANGL2, NCAM1, PABPC1, DLGAP4, TUBB4A, FLOT2, RPS16, DPYSL5, MBTPS2, CDK5R1, SOS1

Study: GSE77702
